# LJP005 HEPG2 24H-LDN-193189-1.11

Organism: Homo sapiens
Source: Enrichr library LINCS L1000 Chem Pert
Set type: genes differentially expressed after treatment with a drug or compound
Resource: https://clue.io/

Up-regulated or higher (36):
- AGTR1 (angiotensin II receptor type 1)
- APOD (apolipoprotein D)
- APOLD1 (apolipoprotein L domain containing 1)
- CCN1 (cellular communication network factor 1)
- CCND2 (cyclin D2)
- CD44 (CD44 molecule (IN blood group))
- CEACAM6 (CEA cell adhesion molecule 6)
- CXCL13 (C-X-C motif chemokine ligand 13)
- CXCR4 (C-X-C motif chemokine receptor 4)
- DDAH1 (dimethylarginine dimethylaminohydrolase 1)
- DHRS9 (dehydrogenase/reductase 9)
- DUSP6 (dual specificity phosphatase 6)
- EGR1 (early growth response 1)
- EPCAM (epithelial cell adhesion molecule)
- GLS (glutaminase)
- ICAM1 (intercellular adhesion molecule 1)
- IFITM1 (interferon induced transmembrane protein 1)
- IGFBP7 (insulin like growth factor binding protein 7)
- LTF (lactotransferrin)
- LXN (latexin)
- MARCKS (myristoylated alanine rich protein kinase C substrate)
- ME1 (malic enzyme 1)
- MGLL (monoglyceride lipase)
- MLPH (melanophilin)
- MT1M (metallothionein 1M)
- PIP (prolactin induced protein)
- SCGB1A1 (secretoglobin family 1A member 1)
- SPRY1 (sprouty RTK signaling antagonist 1)
- TACSTD2 (tumor associated calcium signal transducer 2)
- TGFBR2 (transforming growth factor beta receptor 2)
- THBS1 (thrombospondin 1)
- TIMP1 (TIMP metallopeptidase inhibitor 1)
- TM4SF1 (transmembrane 4 L six family member 1)
- TSPAN13 (tetraspanin 13)
- TSPAN8 (tetraspanin 8)
- UGDH (UDP-glucose 6-dehydrogenase)

Down-regulated or lower (34):
MCM3 CEP55 CHI3L1 CFD ALOX5 ID2 ATAD2 TBL1X LAPTM4B DIXDC1 TRIM29 TIAM1 SULF1 SMAD1 RRM2 PIR DAPK1 ASPM TDO2 TMEM158 ARPP19 KIF20A CEBPA SORL1 NR3C1
ID1 TMEM97 HMGB2 CDC25B H1-0 SPDL1 YKT6 VCAN NDRG1
